Set: Hydralazine-280 mg/kg in Water-Rat-Heart-1d
Species: Rattus norvegicus
Database: Enrichr library DrugMatrix
Set type: genes differentially expressed in rat or human cells and tissues after a compound
Resource: https://ntp.niehs.nih.gov/drugmatrix/

Up-regulated or higher (290):
Adgrf5 Eif4ebp1 Pnpla2 Ccni Srsf5 Stat2 Psme4 Txnip Cd63 Nexn Hadhb Ndel1 Thada Cyp4b1 Mfap5 P4hb Ppp1cb Casq2 Tmcc2 Calm3 Smpd1 Adamtsl4 Cxcl10 Etnk1 Tacr1
Sorbs2 Sorbs1 Hmga2 Klf9 Sptbn1 Gbp2 Adamts1 Babam2 Lrp1 Arl8b Ctnnal1 Pcmtd2 Acox1 Glul Dnaja2 Slc25a3 Plat Pfkm LOC690109 Slc25a20 Arl6ip5 Mgp Pdlim5 Rapgef5 Clu
Usp2 Lamb2 Vdac2 Clic4 Slain2 Gpc1 Trir Immt Plcg1 Anxa5 Chrm2 Cryab Alox15 Dst Acads Acta1 Ldha Mybpc3 Scn1b Sod2 Fgf1 Rcan2 Hipk3 Myl3 Ifit3
Wdr13 Acss2 Xdh Cul3 Popdc2 Pdk2 Timm17a Irf7 Cdc42 Scp2 Bri3 Tagln Sh3bgr Pecam1 Dstn Ldb3 Bzw1 LOC100910973 LOC120101643 Kdelr1 Ptgr2 Cmpk2 Tns1 G3bp2 Rps11
Sp110 Atp5f1d Cpt1b Dram2 Oasl Cavin1 Akap6 Eif2b4 Got2 Mtch2 Slc2a4 Usp18 Eif4g2 Pnrc1 Btbd1 Sparcl1 Mims1 Hspb7 Cav1 Ndufs7 Phlda1 Canx Ndrg4 Lmod2 Hbp1
Atad1 Ifit1 Glod5 C1h19orf12 Ctsd Abra Oas1k Cdip1 Pdk4 Bckdk Coa5 Ube2l6 Slc16a1 Jade1 Rsad2 Resf1 Olig1 Per1 Kcnk3 Nap1l4 Inha Stat3 Trim5 Zfp36l1 S100a4
Idh3g Anp32a Csrp3 Pgk1 Sdhd LOC100125365 Tpm2 Kcnt1 Rnf10 Nedd4 Dkk3 Gbe1 Slc38a2 Anp32e Cox5a Ramp2 Ube2j2 Pttg1ip Vdac3 Tmem65 Arf4 Sult1a1 Ldhal1 Mrpl15 Fkbp1a
Sox18 Rnasek Wbp2 Eln Myh9 Fech Kat2b Gda Ccng1 Shb Tnnt2 Ckm Rnpep Npm1 Nnt Pmpca Ddc Marchf6 Acadl Prkag1 Hspb6 Araf Ppm1a Cisd1 Tmod1
Cd36 Bag3 Acsl1 Ndufb11 Use1 Ndufa10l1 Dync1li2 Dlg1 Pyroxd2 Sfrp2 Dsp Snw1 Actn2 Vps51 Casq1 Uqcrc2 Pdlim3 Ifit2 Rgs5 Rps6 Laptm4b Kmt5a Dnajb6 Xirp1 Ivns1abp
Pdp1 Sumo3 Sesn1 Tob2 Ppp2r1b Prkar1a Hmgn3 Tspan12 Atp5pb Pecr Btg2 Pi16 Timp4 Khdc4 Icam1 Dcn Fhl1 Samd9 Gpcpd1 Rere Ltbp4 Rnf114 C17h6orf62-ps1 Tmem126a Commd9
Snx33 Acadvl Helz2 Baat Plbd2 Lgals3bp Itgb1 Herpud1 Tjp1 Dusp7 Slc6a8 Ergic1 Adprhl1 Inhbe Dus1l Gyg1 Map1a Sln Nr0b2 Bgn Palm2akap2 Mylk3 Hprt1 Atf3 Echs1
Id1 Adora3 Gja1 Ccdc80 Stard7 Pabir1 Pitpnm1 Arid2 Alpk3 Ube2b Atp5mc3 Plekhb2 Dlat Jam2 Ucp2

Down-regulated or lower (310):
Samm50, Fth1, Ran, Igfbp5, Mrpl30, Rpl35a, Slc25a4, Kgd4, Emc2, Mcee, Psmc1, Rbbp7, Hspa8, Atp5f1a, Eif5, Acy1, Usf2, Ufl1, Psma4, Cd74, Cox7b, Ndufb8, Alas1, Lgals1, Chchd3,
Rnf7, Esd, Apoo, Mcrip2, Penk, Gadd45a, Gspt1, G0s2, Plpp3, Prph, Auh, Rpl21, Sdhb, Gstp1, Rxrg, Stmn1, LOC685548, Rps15, Osbpl9, Dhrs7c, Banf1, Tubb5, Uqcc2, Ddx1, Atp5mc1,
Bola1, Rhoc, Gnat3, Cidea, Odc1, Ntmt1, Cmbl, Rpl39, Urod, Chrac1, Coq3, Fhl2, Tnni3, St3gal6, Rps19, Dnajc15, Tie1, Nid2, Phb2, Son, Nrep, Kmt2b, Mrpl42, Txlnb, Ndufs2,
Fh, Pklr, Hltf, Rps10, Btf3, Tmpo, Cox18, Luc7l2, Tln1, Spop, Acta2, Polr2f, Kank1, Rangrf, Cox6a2, Rps5, Dnlz, Cdk19, Lamp1, Ndufb5, Psma5, Lix1l, Rps20, Ephx2, Ltap1,
Tfrc, Timm21, Ndufb10, Rexo2, Clic2, Timm10, Sar1b, Acaa2, Ing4, Gars1, Psmd11, Dph3, Mrps33, Eif2s1, Ostf1, Pacc1, Sae1, Pts, Eef2, Fblim1, Cog3, Pccb, Gadd45gip1, H2az2, Psme1,
Tcea3, Tmem134, Atp5mc2, Depp1, Map2k5, Mrpl53, Srsf3, Ptp4a3, Lsm5, RGD1563521, Mrpl41, Fmc1, Mrpl45, Spcs3, Psmc2, Manf, Sparc, Mrpl27, Wsb2, Pdlim1, Mrps9, Hmgn1, Trap1, Itgb1bp2, Mrpl9,
Selenof, Uncx, Grpel1, Pnpt1, Sert1, Hikeshi, Pgam1, Rpl10a, Myadm, Mtus1, Pcca, Tsc22d4, Atp1b1, Bola3, Uqcrh, Cops6, Mrps25, Plxnd1, Cxxc5, Tmem14c, Bsg, Hadh, Slc4a1ap, Park7, Ak3,
Hnrnpm, Psmb3, Nme2, Actl6a, Snrpb, Atp5mf, Cox17, Col6a1, Fads3, Mrpl28, Aqp7, Hcfc1r1, Eif4a1, Brd2, Hddc3, Obscn, Abca1, Rpl32, Crat, Dynll1, Col6a3, Fbxw5, Psmc4, Smad5, Atp5po,
Tmem256, Mrps24, Etfb, Dyrk2, Spink8, Ibsp, Phpt1, Tnfsf12, Nipsnap1, Naxe, Fahd2a, Mgat3, Mpc1, Rbis, Tsen15, Rpl6, Ctsh, Tbca, Mrpl11, Nsa2, Dmac2, C18h18orf32, Anapc11, Rabl6, Tmem150a,
Nit2, Mrps23, Psmb7, Wdr83os, Qki, Armc10, Mrps14, Smap2, Prc1, Rpl23, Amfr, Hnrnpk, Rpl29, Chordc1, Ngdn, Rrad, Ahdc1, Wdr18, Ybx1, Akt1, Ndufv2, Ehd2, Vim, Mmp14, Pitpnb,
Suclg1, Nlgn2, Ldhb, Hspa5, Lamtor2, Bmal1, Apln, Fam162a, Txn1, Sod1, Plaat3, Rps17, Mmp15, Hspe1, Rmnd5a, Ndufs6, Cox7a2l, Plbd1, Anxa1, Mxd4, Fuom, Rpl10, Kansl2, Fabp4, Plpp7,
Tubb4b, Ndufa3, Tomm22, Faap24, Zfp330, Atp5f1c, Hrc, Ciao2a, Ppa1, Raly, Eef1b2, RGD1561181, Lamtor4, Cox8b, Ppp1r14c, Rnaset2, Snrnp27, Khk, Tpm1, Acot13, Rps3a, Serbp1, Rtn2, RGD1564906, Ndufaf3,
Nptxr, Habp4, Rab11b, Akr1a1, Ppif, Fzd5, LOC312678, Idi1, Ndufb7, Dmac1
